Gene set: Bifurcating Trajectories Mutual Antagonism GSE70711 1
Species: Mus musculus
Database: Enrichr library RNAseq Automatic GEO Signatures Mouse
Study: GSE70711
Set type: genes differentially expressed between conditions of a GEO RNA-seq study

Up-regulated or higher (250):
Gbp7, Dab2ip, Pdzk1, RP23-440M14.3, Gbp2, RP23-355I5.3, Saa3, Trpm5, Mcoln2, Dgke, Gm12715, Glo1, Apol7e, Sbk1, Usp17la, Arhgap33, Sik1, Utrn, Erdr1x, Tfcp2, Ggnbp1, Baiap2, Nfatc1, Tmem239, Irf8,
Arxes2, Tcerg1l, Pla2g4b, Scn4a, Spata24, Itgb3, Tubg2, Parp12, Colq, Ighv4-1, Mical3, Pla2g6, Gpaa1, Arsb, Ryr2, Nbeal2, Dmxl2, Arap2, Rigi, Ddx60, Mid1, Evc2, Med12l, Cntln, Gm3055,
Zfp526, Zfpm1, Or51q1, Igkv4-57, Hspa12a, Nop2, Or5b21, Il12a, Zkscan16, Me3, Zfyve21, Klrb1, Stxbp1, Ntpcr, Gm371, Rnf151, Atp6v0c-ps2, Dynlt1b, Ighv1-31, Ppm1e, Rps2-ps10, Slc24a2, Ercc2, Cabp7, Gpr55,
Dcun1d4, Gm3468, Gm9392, Sorcs2, Dipk2a, Sub1, Fam20c, Gm9531, Adarb1, Nedd4, Fbxl12, Pacsin1, Srgap3, Lilrb4a, Postn, Trim3, Kcna3, Ca15, Gm28778, Cnksr3, Kcnh1, Ccar2, Htr1b, Hmga1b, Rasal1,
Ptpn22, Vipr1, Satb2, Nynrin, Traip, Rcn1, Myo19, Adhfe1, Ankrd33b, Akap12, Eme1, Pitpnm2, Myof, Gm37988, Btnl7-ps, Ttbk1, Stat4, Tgtp2, Hirip3, Gm18343, Hps4, Inppl1, Sh2b1, Hbb-bs, Chd3,
Clcf1, Ntng2, Rhbdf2, Zfp956, Slc2a12, Pdzd2, Ahnak, Ephx1, Myo1d, Il2rb, Pard3b, Hap1, Gm10039, Gm2316, Dlg5, Galc, Lars2, Zfp69, B4galt6, Dtx3, Gprin3, Homer1, Pear1, Trp73, Zfp422-ps,
Unc5b, Ksr1, Scml4, Pigz, Gm17137, Dgkz, Sirpa, Slc26a11, Dnah8, Anxa11, Frmd4b, Cd72, Zfp109, Ighd, Csf3r, Nod1, Pde2a, Ighv1-55, Ighv1-81, Setd1b, Phf19, Gm20696, Ndrg1, Rnps1-ps, Acaa2,
Zfp827, Acsm2, Slco4a1, Cdkn2b, Igkv1-110, Rnf223, Papln, Recql4, Ifi27, St3gal1, Il9r, Gh, Ighv1-75, Inf2, Zfp516, Ighv1-50, Sytl3, Ccdc190, Trim2, Igtp, Csta2, Dcaf15, Hbb-bt, Gramd1b, Ifit1bl1,
Plcb2, Ctdsp2-ps, Ccdc125, Dock9, Wnk2, Eef2k, Grip2, Sh3bp2, Ighv1-26, Agfg2, Nrep, Hmgn5, Clec2i, Zfp831, Thap7, Rap1gap2, Arhgef18, Mbnl2, Zfp692, Fos, Prss41, Cntnap1, Ighv3-6, Ighv1-80, Gm15789,
Noxo1, Kpna2rt, Sptbn2, Nfat5, Dnah1, Prkca, Lmo7, Gm14292, Igkv1-117, Gm11490, Leng8, Kifap3, Scgb1a1, Kdm6b, Mvk, Rhox8, Kif16b, Pde4d, Rpl27rt, Hbb-bh1, Gm8494, Igkv6-25, Smg6, Acacb, Gm5884

Down-regulated or lower (250):
4930521O11Rik 6030468B19Rik 9930022D16Rik Abcb10 Acot7 Acss1 Ago4 Ahsa2 AI413582 Akt3 Apol7b Arhgap5 Arid3b Atp5mc1 Atp8b2 Basp1 Bbs2 Bbx BC017643 BC094916 Bccip Bivm Bltp3b Blvrb Bmyc
Ca13 Capn12 Capn2 Cd2 Cd200 Cd53 Cd59a Cd74 Cd81 Cdk14 Ceacam-ps1 Chml Clec12a Cox7b Cpne1 Crtap Ctsh Ctso Ctsz Cyp27a1 Dbnl Dnaja1 Dtx4 Dusp19 Dyrk3
Eaf2 Ehd4 Evi2 F9 Fgd2 Fh1 Fmo5 Foxj2 Fth1 Gatm Gbe1 Gcnt1 Gimap7 Gltp Gm10108 Gm10273 Gm16042 Gm16060 Gm16179 Gm16353 Gm17538 Gm1972 Gm20716 Gm20775 GM21967
Gm29848 Gm43215 Gm6206 Gm6882 Gm8116 Gm9830 Gm9903 Gnb4 Gng10 Gng12 Gns Gorasp2 Gpd2 Gpm6a Gpsm2 Gramd2b Gvin3 H2-Aa Havcr1 Hexb Hif1a Hmga1 Hspa8 Hsph1 Id2
Ifi209 Ifngr1 Igbp1 Ighg3 Ighv1-9 Ighv14-2 Ighv9-1 Igkv1-135 Igkv10-95 Igkv12-41 Igkv14-126 Igkv15-103 Igkv4-53 Igkv4-61 Iglc1 Il10ra Inpp4a Iqsec2 Irak4 Itgb1bp1 Kbtbd7 Kmo Kpna2 Kynu Lefty1
Lgmn Lgr5 Lpxn Lrig1 Lrrc40 Lrrc49 Lrrc8c Lrrk2 Ly86 Maf1 Mafk Map3k9 Map7 Mapre2 Marchf1 Marchf3 Mcl1 Micu1 Mien1 Mpeg1 Mrps27 Mrps33 Mrrf Ms4a1 Mtm1
Myl6 Ncf1 Nek7 Nmral1 Noxred1 Cnp Nxpe2 Opn3 Or11a3-ps1 Or1o3 Ormdl1 P2ry10 Padi2 Parm1 Parp8 Pbx1 Pctp Pde4dip Pgcka1 Pggt1b Pgpep1 Phactr2 Phf11b Plbd1 Plbd2
Plcd3 Plpp1 Pmvk Ppp1r11 Prkar1b Prkd3 Psmb8 Psme1 Psmg3 Pycr2 Rab30 Rab39a Rab43 Rasgef1b Rasgrf2 Rdh14 Reln Ret Rfk Rassf4 Rnase6 Rnaset2b Rpain Rps2 Rps3a2
Ryr1 Cd36 Scimp Scrn3 Selenop Serinc3 Serpinf2 Sgpl1 Sgpp1 Skap2 Slc25a15 Slc4a7 Smpdl3a Soat1 Spata9 Stx7 Syngr2 Szrd1 Tal1 Tbc1d19 Ten1 Tgfb3 Tlr6 Tmem126a Tmem156
Tmem167b Tmem17 Tmem260 Tmsb4x Tmtc1 Tor1aip1 Tpd52 Trmt10c Trmt112-ps2 Txndc5 Txnl4a Ube2z Unc93b1 Usp22 Vdac1 Vegfa Vim Wdfy2 Xkrx Ywhaq Zbp1 Zbtb20 Zbtb42 Zcchc18 Zfp781b
